BRD-K92129795
Homo sapiens, Harmonizome dataset LINCS L1000 CMAP Chemical Perturbation Consensus Signatures

Set type: small molecule perturbation
Association: gene-small molecule associations by differential expression of gene following small molecule perturbation
Measurement: gene expression by L1000 assay

Increased expression (1):
FGFR4

Decreased expression (4):
- TOR1A (torsin family 1 member A)
- KHSRP (KH-type splicing regulatory protein)
- POLG2 (DNA polymerase gamma 2, accessory subunit)
- PRLR (prolactin receptor)
